# GATA3 OE MOUSE GSE12999 CREEDSID GENE 2531 DOWN

Organism: Mus musculus (genes given as human orthologs)
Source: ChEA3 benchmark signatures
Content: genes that go down after a single transcription factor is knocked out, knocked down or overexpressed (GEO study)

Genes (514):
TCEAL8 RPL9 SERPINH1 AMOTL2 CUL4B PGRMC1 RPL21 SNX17 SPCS1 CTSL CAPZA2 PSMA2 SWI5 SINHCAF CYC1 SEPTIN7 MATR3 TMSB10 PSMB6 RPL38 RBBP7 ATP5PB TAGLN GPX1 U2AF1
CDH1 CYCS MDM2 FLNA ANXA1 LAMP1 RPSA CNBP RPS13 NME2 PAICS ALDOA RPL13A PKM PMP22 EIF4A2 OAZ1 BEX3 CCN2 PRKCI PRMT1 NDUFA13 PFDN1 POLR2G RPS29
CAPZA1 SDHB RPL41 CCT6A TIMM23 PRDX2 RNF128 RPL10 NPM1 SLC25A3 ACTA1 CAPNS1 ERRFI1 SLC25A4 SFR1 SLC2A3 RPL24 UBXN1 RPL13 COL1A1 EIF4H RPS4X UBE2C VDAC2 CYB5A
COX6C CAPZB TSPAN3 RPL26 FAM25C CDK1 RAN SPINT2 FKBP3 ACTR3 PPID RPL18 MORF4L1 ACTN1 ODC1 RPL36 GJA1 TUBB6 SEM1 RPL22L1 PGK1 VBP1 ATP5F1A EIF3K KRT18
CNN3 GSN CTNNB1 VGF SLC2A1 HSPB1 MRFAP1 ARPC3 SLC25A5 EIF3A RPS7 MTM1 CITED2 PERP HNRNPU RPL27A RPS15 SEC61G RPL23 HNRNPC CKS1B UQCRC2 NCKAP1 PNO1 SUMO1
LDHA CLDN6 RACK1 PCBP2 FNBP1L IFITM2 COX5B BASP1 COXFA4 RPL35 ASNS FAT1 ADSS2 DSP SET PDCD5 NDUFB6 SNU13 EEF1B2 PSMB4 RPL22 ELOB ASAH1 RPS14 CSRP2
KPNA2 GRB10 MYL6 RPL15 COX4I1 HSPD1 RPS18 HAX1 TOMM20 TUBB2B FLOT2 ARHGDIA ROMO1 RPL10A DDX17 BEX4 ATP5PF UQCRB RPS9 RPS28 ATP6V0C HNRNPUL1 RAB1A IFITM3 PSME2
RPS8 NEDD4 IER3 FXYD6 RPL34 GNG5 RPS15A YWHAZ VDAC3 F3 RPL17 DNAJC8 PHGDH PACSIN2 CALR SGK1 YWHAE PSMA4 AKAP12 EEF1A1 HNRNPA3 RPL3 MSH6 UTP3 COX6B1
FNTA APRT ACTB PHLDA3 RPS24 B2M EIF3F NUDCD2 PRDX1 CDC34 CALD1 HNRNPA2B1 GPX4 CSE1L PGAM1 RPLP1 MYADM IGFBP4 DDX3X RPS17 COX7A2L SSR3 PHLDA1 ARPC2 BEX1
EIF3E COX5A PFN1 RPL36AL H2AX CACYBP RPS2 RBBP4 TUBA1B CCT4 RPLP2 RBMS1 NDUFA1 SERPINE2 BTF3 PAIP2 S100A11 HNRNPF VDAC1 UBA52 EEF1G HSP90AB1 ERO1A COX6A1 SCPEP1
TMEM165 VCL YWHAH RPS23 PRPF8 EYA4 CCT7 RNPS1 SOX2 CCNG1 CFDP1 TCEAL9 ARF1 ANXA5 RPS10 DHX15 VIM ANP32B CD81 CTSD COL18A1 DYNC1I2 POLR1D PSMB5 TPM4
MSN RBM3 AHCY PPP2CA PTGES3 NUTF2 ACOT9 YWHAQ TMED9 TPI1 PHLDB2 ATXN10 DSTN PSMA6 HSPA5 RPL27 PSMD12 CSDE1 RPL5 SRSF5 RRAS2 PSMD6 FKBP1A RPL35A EEF2
COX7A2 RPS26 THBS1 AJUBA SRP14 HNRNPA0 SNRPB CD24 CCT5 H2AZ1 MRPL24 PEBP1 RBMXL1 EIF4G2 IFIT3 ATP5PD SSR2 RPL36A MARCKSL1 PPP1CB CDC42 VPS35 ITGA6 RPL6 PPIB
TBCA STMN1 NAE1 YBX3 TIMM17A HNRNPAB P4HB EIF4A1 HNRNPH1 SUMO2 ARL6IP1 ARF4 C1QBP RPS3 HDAC1 IGFBP2 SPTAN1 CSTB CNIH1 NDUFA2 SEPTIN4 FAU SNRPD2 MFGE8 NR1I4
TRH MDK H3-3B TPM1 PTMA LAPTM4A RANBP1 RPL37A DDX5 ATP6V1F HSPE1 ERH CRIPTO HSP90B1 PPP2R1A CHCHD2 CALM2 PPP1CC DPY30 CNN2 PSMA3 BANF1 TDG DDB1 NME1
PABPN1 PABPC1 UBE2E1 MYL12A NDUFA7 PCNA RPS25 MAGOH MDH2 UBA2 PSMA5 IFITM1 S100A10 CHCHD1 EIF3I NAP1L1 ZFP42 PLIN2 CAPN2 TCP1 POLR2M CKS2 RPL8 HSP90AA1 AP2M1
VCP RPL19 NANOG RPLP0 PSMB7 DYNLL1 RPS11 MORF4L2 RPL7A RPL18A UBE2D3 PRTG RPL23A CLTC POLR2L NDUFB4 DEK NHP2 DDIT4 EIF1 EIF2S2 CALM1 RPS27A ANXA3 TSC22D1
HMGN1 RPS5 KRT8 RPS12 TMSB4X RHOC PPP1CA F2R ATP5MF UBC FN1 CCT2 COX8A NONO ATP5MC3 NEDD8 YWHAB RPS27L RPL7 HCFC1R1 SNRPG PLP2 SNRPE PCBP1 HINT1
LGALS1 RPS21 NDUFB11 MCL1 IMPDH2 GDI2 SARNP JPT2 EIF3D RPS19 SPP1 NDUFV2 SPARC RPL4 CTBP2 ATP6V0E1 SKP1 RPL12 RPL32 RPS20 HNRNPK RBP1 EIF3G ATP5MK EIF5A
AKR1A1 NACA PPIA RPL11 H19 WNK1 TOMM6 NUCLEOLIN ACTN4 TRIM28 PSMD14 ATP5F1D RPL28 RHEB BSG GNAI2 ATP5F1B GPS1 CFL1 S100A6 TXNDC17 TPT1 GARS1 GOLGA7 GAPDH
FYRD1 ITM2A CDK4 LBR GLRX3 ARL4C RPS27 TMA7 HSPA8 RPL14 ACTG1 SLIRP GABARAP TJP1
